Perturbed factor: ZNF254 (DataSet_01_127)
Organism: Homo sapiens
Source: KnockTF
Method: differential expression after knockdown or knockout of a transcription factor or cofactor; direction is not given

Most changed genes, in the source's order (500):
PHYHIPL, ACTG2, IGFBP5, POSTN, ACTA2, SCN7A, CHST1, MAP2, CREB3L1, DNAJC9, FGL2, SFRP1, SCN4B, RBM11, PRKAA2, LAMA4, GABRG3, TIPARP, ANGPTL2, AHR, CYP1B1, EPHA6, RRAGD, DDR1, IL1R1,
CCDC80, F3, TGFB3, NCAM2, SLC44A2, PAPSS2, KCNK3, SI, PLEKHF2, PTGS2, REEP1, RCN2, SNTG1, CXXC4, CAV1, CYP1A1, USP53, HPSE, ALCAM, ANKRD20A11P, KBTBD8, SULF2, GLIPR1, DDAH1, CYRIA,
CACNG4, PLS1, ZNF254, CALB1, ISLR, ADIPOR1, TUBA1B, TPD52, WDFY1, COXFA4, RPL23AP64, PRSS35, ZNF423, HPGD, GOLGA8B, PFDN4, TSLIG1, TESK2, CAMK2A, NFASC, RAP1GAP2, CCKBR, ARHGDIB, DCPH1, TRAPPC2,
APOC1P1, CLMP, CREBL2, DYRK2, TTC39A, SLC35B4, MSMO1, FBXO28, SAMD12, AFF3, AGBL3, FGD5, TUBA4A, TIMP2, PRSS1, PCDH11X, ZDHHC20, DNAH14, C5orf22, TSPAN33, IFIT1, FABP4, MMP11, PLEKHO1, RHD,
STX3, METTL15, GNAI1, SLC4A4, FZD6, SPOCK1, HEY1, TNFRSF12A, CCDC144BP, ADCYAP1R1, EFR3B, MANBAL, MOXD1, ARFGEF3, NRG4, PERP, ITGA11, ZNF385D, IFI44, SLC25A51, TC2N, KLHL24, DERA, CNN2, RNF152,
LOXL2, CNBD1, TLL2, ACSM2B, DPH3, NDUFAF2, SERPINB9, GALNT9, ATP1B2, ANOS1, GSTA2, FXYD6, KLF10, TMEM45A, C4orf33, PPP2CB, ME1, PIEZO2, FAM114A1, GLDC, NID2, STX7, NFIB, SLC16A1, NEXN,
PGCKA1, SLIT3, CITED1, ANP32D, NANOS1, E2F5, LANCL1, PATJ, RCE1, RAB23, NCKAP5, BMAL2, TTYH2, CREB3L2, CAV2, ABCA12, CALM2, SSX2IP, SLC16A2, MOV10, PLD1, C1QTNF9, TGFB1I1, WASF1, HMOX1,
CHST2, GBP3, CHST11, FOXF2, ANXA3, DKK4, SCD5, TOMM20, RASL11B, SEL1L3, SNX10, TRPA1, LRRTM2, EPHB3, BOC, LEFTY2, RTTN, PCAT4, ADGRF5, DNM1, COLEC12, RNFT2, WWC1, AJAP1, PAGE2,
TPMT, TMT1A, ACSM3, CCT8L2, CRYZ, SIPA1L2, NDRG1, OLR1, APOBEC2, TYRO3, FIGN, DDIT4, SERPINB8, VPS4B, HSBP1, STMN3, SLFN5, CAPN2, IFRD1, CYP3A7, BMP1, C5, THY1, SLC2A1, ARRDC3,
CNIH3, GUCY2EP, MORC4, TMCO1, TESC, GPC6, NID1, SHTN1, KDELR3, MT1L, LRRC49, SYT11, NECAP1, KCND2, EEIG1, TMEM62, MYCBPAP, NEDD9, YBX1, TNS1, SNAP91, BAMBI, PREX2, SERPINI1, PCLAF,
MAFB, SFT2D1, MGC87042, MYCN, RASSF5, SLC38A5, DOK5, EML1, SLC35A3, SC5D, GCH1, LGALS13, DSTNP2, MYADM, RPS10P7, GLS, PLPP3, DHX32, TMED10, RPL35, PSD3, FBLIM1, ANGPT1, GALNT10, CBLL2,
SLC23A2, GRPR, DDHD2, MX1, FRY, SMARCD3, ACAD10, ADARB1, DAB2, EOMES, CNIH2, RAF1, RHOJ, SEPHS1, CRYGD, TCP11L2, MCAM, GRIK2, NPBWR2, COL27A1, FST, JAM2, MOSPD1, SDHD, C5orf15,
SDHAF3, FGFR4, ST3GAL4, PMEPA1, IFI44L, WDPCP, NCEH1, MSANTD4, DKFZP586I1420, AKTIP, PLXNA2, HSD17B12, ECE1, ZNF483, CCN2, ECEL1P2, AP3M1, NCALD, STEAP3, HINT1, PDHX, VAPB, MAL2, PRR16, MLXIPL,
H2BC6, ELOVL2, MEF2A, TMEM167A, GREB1, KIF14, GCA, DKK2, NDFIP2, FAM171A2, EEF1E1, AMOT, ECM1, NOTCH1, ODC1, CORO7, CLDN6, MROH9, PNPLA8, DCTN4, ELMO1, MFSD1, ACLY, ZFP69B, PLA2G4A,
IGDCC4, S1PR2, C7, PSMA3, AGMO, LY6H, ERBB3, EFNB3, CCNE2, SMU1, B4GALNT4, ROBO1, SCUBE1, ZBTB20, BBOF1, PPM1N, CEP20, ZNF675, YME1L1, RB1, RNF122, STX19, GTF2IRD1, ASIC1, DEXI,
TPM2, PDLIM5, MFSD6, COL15A1, APIP, LATS2, PF4, OXCT1, ENPP1, SMOC2, HAS2, KANK4, PLSCR1, NUDT21, ZNF273, NEK3, CXCL10, RHOV, ZNF616, TGM2, AIG1, MPZL3, SUMO1P3, USP44, FAM110B,
PDP2, WDR26, SNCAIP, SLC2A10, IL17RD, LZTS1, TBCE, DIPK1B, MS4A4A, OPN1SW, KCTD21, SLC7A11, C1GALT1, TTC1, ANKRD30BL, PXYLP1, CTAGE1, CD276, CCNB1IP1, FBLN1, HMGA2, VASH2, SSTR5, ZNF91, NTF3,
TENM1, GPAM, KIF1B, PTPRF, FNDC9, SESN3, UBE2D4, ST3GAL1, SEC61A2, SEMA3C, LPAR1, PPM1K, IDS, RETREG1, CD248, SERPINF1, KCNJ8, TPCN1, PAQR3, CISD1, SAMD9L, NPR3, ZDHHC13, UBE2W, PIGH,
PIP4K2C, ACYP2, FIG4, ALG1L1P, RIT1, CLEC11A, CHIC2, ATP6V1C1, HOXD8, OAF, RSPH1, ARK2N, DNPH1, NRBP2, EPHX1, SELENOI, CYP39A1, NDUFAF6, DDI2, ARLN, TMEM204, CCIN, CAVIN1, KRTAP12-2, EIF3M,
BAK1, RNASEL, ZFAND2A, ACBD7, EIF4A1, RASEF, GLI1, PIK3CB, LSM5, DNAJB3P, MYO1E, PCDH12, CNTFR, RBMS2, SLITRK6, ARHGAP22, CREBRF, KAT2B, BRIX1, PLK2, CHMP1B, VSTM4, TSEN15, TAOK3, C9
